CPC001 HA1E 6H-strophanthidin-10.0
Homo sapiens, Enrichr library LINCS L1000 Chem Pert

Set type: genes differentially expressed after treatment with a drug or compound
Resource: https://clue.io/

Up-regulated or higher (83):
ADAMTS7, ALDH6A1, ALDH7A1, AMDHD2, ANP32A, AP2S1, APOOL, ARHGAP19, ASGR2, ATF1, ATP2B1, ATXN10, ATXN2L, BAHCC1, BCL6, BTBD3, C11orf71, CA4, CACNG4, CACNG5, CARMIL1, CCDC81, CCND2, CENPS, CEP72,
CETN2, DHRS7, DLEC1, EIF4E, FAM149B1, FAM234B, FEZ2, FOXF1, H2BC4, HDAC6, HNRNPA3, HNRNPH3, HOMER2, IKBKB, IKBKE, IRF5, ITGA2B, ITPK1, KCTD5, KIF5C, KLHL35, KRT31, LAMB4, LOXL2, LPIN1,
LSM5, LST1, MAP3K3, MAP7D3, MTMR8, NR4A3, NRP1, OPRM1, OR2B2, PHKB, POLR1C, PTMA, RAD50, RBMS1, RBPMS, RREB1, SH3BP5, SLC26A1, SOX4, TAF1A, TBC1D1, TMEM156, TMEM63A, TMT1A, TSKU,
UBE2C, UBQLN2, UTP14A, WASHC3, WFDC8, XBP1, YRDC, ZKSCAN5

Down-regulated or lower (64):
BSPRY, TERF2IP, IL1A, SKIC2, FHL1, ZNF586, NUS1P3, ARPP19, CDC45, GRN, COG7, ADH5, DDR1, CCL5, ACTB, KXD1, ARL3, FASTKD2, EHMT1, LYRM1, MAPKAPK2, ANKRA2, CTSD, TAF7L, CSF2RA,
EML3, SUGCT, CORO1A, PTK2B, DMAC2L, ETV2, DCAF7, TLCD3A, PHGDH, TP53BP1, PIK3R3, IGHM, C3, RNPS1, CD86, FBXL6, RFC2, CENPC, CHIC2, FGL1, BBS4, AKT3, RECK, HFE, H2BC8,
GJB3, BNC2, TMEM258, PRAF2, CEP97, GZMK, TMEM109, CPNE6, MELK, DICER1, CHL1, ABCG1, PIK3R4, HSPH1
